Organism: Homo sapiens
Source: CM4AI KOLF21J CRISPRi Gene Perturbation Atlas, Harmonizome

Up-regulated genes (254):
ACER1, ACKR2, ACVR1B, ADAM12, ADGRA1, ADGRF5, ADRA2A, ADRA2B, ADTRP, AGT, AIFM3, ALDH1A2, ANKDD1A, ANKS6, ANXA8, APOF, ARL14EPL, ASIC4, ASMT, ATOH1, B3GALT2, BANF2, BHLHE40, BIN3, BLK,
BNIP3L, BOLL, BTBD16, BTNL2, C1orf115, C5orf34, C6orf118, CABYR, CALHM3, CAMP, CAPN9, CARD14, CARD9, CCDC38, CCNA1, CD79A, CDK5R2, CEACAM20, CEBPA, CELF3, CEP295NL, CFAP97D2, CHD4, CHPF, CLXN,
CNGB1, COL22A1, COX6A2, CPB1, CPO, CTXND1, CUX2, CX3CL1, CX3CR1, CXCR4, DBH, DCLK3, DDN, DEPP1, DMRTA2, DNAH12, DNAI7, DNAJC9, DOK7, DUSP2, DYNC2LI1, EBI3, EDAR, EML5, EPHA6,
ERICH4, EVI2A, EXOC3L4, F13A1, FAIM2, FAM120AOS, FAM180B, FBXO40, FCMR, FGF10, FKBP1C, FKBP9, FLNC, FNDC9, FOXG1, GBF1, GBP4, GH2, GJD2, GNAT3, GNG8, GPR78, GRP, GSC, H1-6,
H3-5, H3-7, H3C1, HMGCLL1, HPR, HTR1B, IDUA, IL1A, IL21R, INTS9, ISLR, IZUMO4, KCNK4, KLK2, KLK4, LAMB3, LAT, LCN12, LHFPL7, MAPK1, MAS1, MEIKIN, MEIS1, MEPE, MINDY4B,
MLEC, MMP2, MMS19, MOS, MPP4, MR1, MRI1, MROH2A, MROH5, MS4A13, MS4A14, MS4A8, MSLN, MXRA5, MYH7B, MYOC, NANOS3, NDRG3, NELL1, NKD2, NKX6-2, NMRAL1, NOTCH2NLB, NPIPA3, NRGN,
NUPR1, OR13A1, OR51B5, OR6B1, OR8D4, OTOP1, OVOL3, PCDH19, PCDHA2, PCDHB8, PDC, PDE6C, PDIA4, PFKFB1, PGA5, PGM1, PIK3C2G, PLA2G4D, PLB1, PPDPFL, PPP1R27, PPP1R3A, PRDM8, PRH2, PRR22,
PRR4, PRR5L, PSMA8, PSORS1C1, PTGFR, PTPN6, PTPRH, RAD9B, RDH8, RERGL, RGS8, RHOJ, RPAP1, RS1, S100A1, SAG, SCARF1, SCRT1, SEC16A, SERINC4, SFRP4, SH2D7, SHISA8, SHROOM4, SLC19A3,
SLC22A11, SLC45A2, SLC6A13, SNTN, SPATA31C1, SPATA31H1, SPINT1, SPMIP11, STK16, STX11, STYXL2, SUSD2, SYBU, SYNE2, SYT8, TAS2R5, TAS2R50, TASP1, TBC1D10C, TBX1, TEKT3, TMC1, TMEM156, TMEM185B, TMEM212,
TMEM229A, TMEM60, TMIGD3, TMPRSS6, TMSB15C, TNFRSF19, TOMM20L, TP63, TRIML1, TRMU, TRPC5OS, TRPV3, TSGA13, TTC16, UBE2H, UMODL1, UPB1, UTS2B, VCAN, VCX3A, VWA3B, WFDC13, WNT16, WNT8B, ZBED6,
ZIM2, ZNF404, ZNF592, ZNF804B

Silenced gene: OST4
